Set: KH-CB19
Species: Homo sapiens
Database: Enrichr library Proteomics Drug Atlas 2023
Set type: proteins whose abundance changes after treatment with a compound
Resource: https://www.nature.com/articles/s41587-022-01539-0

Up-regulated or higher (139):
ABHD18, ACTL8, ADIPOR1, ALPK3, ARHGEF4, ART5, ATAT1, ATE1, ATP5IF1, AZGP1, BMP4, C5, CAMK1D, CAPZB, CAV2, CCAR2, CCDC110, CCDC28A, CCDC57, CCS, CDC25A, CDC45, CDKN1B, CENPT, CEPT1,
CKM, CLK1, CLK3, CLK4, CNPY2, COL17A1, CR2, CRAMP1, CSTF2, DNAH12, DNAL1, DOLK, DUOX1, DUSP6, EMP3, ERICH5, F13A1, F8, FAM120C, FAM161A, FBXL6, FBXL8, FCHO1, FGD6, FKBP14,
FOXRED2, FRMPD3, GALNT14, GRAMD2B, HAPLN3, HINFP, HNRNPK, HSCB, HYKK, ICAM5, IER5, IL17RB, IRAK2, ISCA2, ISYNA1, ITM2B, JAK3, KIAA0586, KITLG, LIMCH1, LINGO1, LYST, M6PR, MARCKS, MARCKSL1,
MED4, MIEF2, MITD1, MTRF1, MYC, NAA80, NAPRT, NCAPH2, NDFIP1, NDUFAB1, NR4A1, ORC3, PAXIP1, PHF20, PHLDA3, PIP, PLEKHJ1, POLR2J, PRMT2, PRSS12, PTTG1IP, RARA, RELB, S100A5, SAXO6,
SBSN, SKIL, SLC30A3, SLC30A7, SLC45A4, SLC4A11, SNRPC, SPIRE2, SRA1, ST6GAL1, STMN1, TEAD2, TGDS, TIMP3, TMEM184B, TP53, TRIB1, TROAP, TSPYL2, TUT1, UBQLN1, UNC5B, USP37, VPS13A, WDR53,
WNT10B, ZNF286A, ZNF33A, ZNF354A, ZNF354B, ZNF367, ZNF394, ZNF436, ZNF449, ZNF451, ZNF524, ZNF551, ZNF664, ZNF692

Down-regulated or lower (146):
ABHD17C, ABHD3, ABI1, ADAP2, ADGRF1, AHNAK, AHNAK2, AKAP6, ALDH1A3, AMPD1, ANO8, APOL2, ATG4D, BCOR, CES2, CLOCK, CLTA, CNTLN, COBL, COMMD7, CREG1, CYP4V2, DCBLD1, DENND3, DLG1,
DOCK3, DUSP14, EGR1, EIF4E2, EIF5A2, ELF4, EPS8L1, EYS, FAM117B, FAM241B, FAT4, FBLL1, FMNL3, FRRS1, GJB3, GLI2, GLS, GNG5, GPATCH2L, GTF2IRD1, GTF3C6, GUCD1, H1-2, HEXIM2, HMGB2,
HMGCS1, HNRNPDL, HNRNPU, HSH2D, IER3IP1, IFI30, IFT70B, IGFBP6, IGFN1, IMMT, ING2, ITFG2, KCNK1, KIAA0513, KMT2B, KMT2C, LAMB3, LAMC2, LGALS8, LIME1, LMO4, LTBP3, LZTS1, MCOLN1, METTL25,
MOSPD3, MSRA, MT1E, MT1X, MT2A, MYO15B, NAV2, NCOA1, NDRG1, NES, NEU1, NKD2, NKX2-8, NOL3, NR1D1, ONECUT3, OPTN, PHF1, PIM1, PJA1, PLEC, PLEKHG5, PPP2R5B, PREX1, PRKAA2,
PRR3, PRR36, PTBP1, PTPDC1, PVR, RAC2, RALB, RBM4B, REEP3, RFTN1, RMDN2, RNF145, RPL29, RPL37, RPP21, RUBCN, SEMA7A, SERPINE1, SH2B3, SHANK2, SHPRH, SLC30A6, SLC7A11, SORL1, SPCS1,
SPRY4, STC2, STOML1, TAPT1, TBC1D25, TIMM9, TINAGL1, TJP1, TLE1, TMBIM6, TMC4, TNXB, TWSG1, UPRT, VAMP8, XBP1, YBX1, ZFP90, ZFYVE28, ZNF652, ZNRF1
